Tet3 Oocytes conditional Knockout GSE61329
Mus musculus, Enrichr library RNA-Seq Disease Gene and Drug Signatures from GEO

Study: GSE61329
Set type: genes differentially expressed between conditions of a GEO RNA-seq study
Resource: http://www.ncbi.nlm.nih.gov/geo/

Up-regulated or higher (498):
Ooep, Dync1i2, Dnajb4, Omt2a, Rfpl4b, Vdac3, Zfp68, Snrpb2, mt-Atp6, Med27, Wdr33, Pan2, Lyar, Oog1, Rps15a, Arln, Pramel4, Tcl1b2, Kdm6a, Polg2, Topors, Ccdc62, Fundc1, Taf9b, Cth,
Sorbs2, Immp1l, Gng5, Cul1, Cd9, Ing4, Zfp658, Hnrnpa1, Btg4, Samd15, Mrpl24, Daw1, Ywhaz, Ranbp9, mt-Co3, Tcstv2b, Tram1, Rimklb, Ldhb, Dut, Pramel19, Ctdspl2, Oosp3, Rab11a, Gm15950,
Sfmbt1, Cep70, Mapk8, Fpgt, Ogt, Schip1, Paip1, Fth1, Tmem14c, Pola2, C87436, Zfp982, Cdo1, Noa1, Cetn3, Acsl3, Nlrp4e, Tiparp, BB287469, GM11236, Ppp1cb, Myocos, Slx1b, Hprt1, Smim14,
Tgfb2, Fam193a, Yy2, Gm5117, Kpna3, Irak1, Jade1, Med13, Snrpc, Dlg1, AC163611, Nudt5, Dcun1d1, Alpk2, Pramel52-ps, D130007C19Rik, Asb6, Hsd17b13, Tmprss11a, Mtpap, Ube2frt, Hnrnpu, Eif1ad19, Klhdc1, Nuf2,
Oog3, Nmrk1, Rap1b, Msh4, Dcdc2c, Ube2q2l, Sp110, Ccdc50, Cep170, Ftl2-ps, Oosp2, Zfp655, Ctnnal1, Gm28557, Prom1, Ica1, Ccndbp1, Ramac, Nxf2, Dppa3, AC126035, Knstrn, Plekha3, Ttc9c, Gcn1,
B020011L13Rik, Lpcat2, Gkap1, Calm1, Itga9, Nifk, Ccz1, Ifngr1, Coxfa4, Coa4, Pycr2, Oosp1, Nme7, Mettl3, Rbm7, Sec11a, Uba3, Med28, Calm2, Btf3l4, Nedd1, Wee2, Dnajc8, C87499, Arsk,
Rab7, Zfp979, Gm29666, C87414, Obox1, Pramel47, Smim11, Exd1, Gm28645, Vta1, Zfp281, Mphosph6, Nlrp9c, Skp1, Gipc2, Eif1ad6, Zc3h6, Tmem243, Eif4e, Timm8b, Dynlt5, Tars3, E2f5, Gnat1, Pnp,
Mdm4-ps, Med21, Gm4971, Gm13043, Sestd1, Fthl17f, Sec61b, Msantd5f8, Ddhd1, AF067061, Alyreffm14, Trappc2, Sap18, Omt2b, Teddm1b, Hspe1, Dbi, Obox5, Zbed3, Triqk, Gng12, Polr2j, Rps6kb1, Pramel51, Tcl1b5,
Or4k50, Gli3, AW822252, Rora, Oser1, Eif4a1, Rock1, Lipo3, Tcl1b3, Rnf38, Prl8a2, Plac8, Adh5, Eif1ad13, Gm5157, Zfp148, Intu, Fn1, Mrps14, Gm2042, Rfpl4, Alyreffm15, Mad2l1, Dcun1d5, Hnmt,
Pdcd4, Pbk, Dnajc11, Rsl1d1, Lsm3, Dazl, Msantd5f6, Mindy3, Klhl9, Eif1ad7, Hnrnph1, Cbll1, Nlrc3, Tra2b, Nmnat1, Pramel25, Tnfsf13b, Gtf2a2, Selp, Cox6c, Nlrp9a, Tcstv1a, Bcl2l10, Parp12, Mcur1,
Pla2g4c, Trim6, Mageb6-ps, Sympk, Zscan4c, Gm21940, Tnks2, Fbxo8, Tcea1, Ssbp2, Zfp353-ps, AI987944, Tmem60, Bmp2k, Kpna2, Spats2, Hpf1, Tcl1b4, Arf6, Ciao2b, Dbf4, C87977, Ctnna3, Zfp352, Prdx1,
Rbm39, Bet1, 2310022A10Rik, Ifit1bl2, Pramel58, Syce2, Ptbp2, Slc7a14, Commd3, Sumo1, Eed, Appl1, Pde4dip, Zfp518a, Gm5890, Sephs2, Dhx33, Spopfm2, Lef1, Fkbp1a, Hirip3, Lsm14a, Msantd5f7, Fabp5, Mrps23,
Alyreffm17, Dtnb, Obox7, GM21293, GM11237, Ppip5k2, Bmi1, GM29106, Btf3, Dtx3l, Arhgap8, Rab14, Ube2k, Hmgb3, Actr2, Cks2, Cwc22, Srp14, Chrna1, Pramel27, Dpy30, Tapbpl, Samhd1, Msantd5f3, Cep55,
Ube2i, Tcl1, Ap3m1, mt-Co2, Lrp1b, Rchy1, Romo1, Rplp2, Birc3, Tmem69, Lmo1, Zscan4e, Ube2d3, Gstm5, Pkd2l2, H2-T24, Meis2, Cnot7, Trps1, Ccnb1, Ubl5, Umodl1, Eif1ad8, Slc25a36, Anxa7,
Uba2, Riok1, Gm10668, Brpf1, Tango2, Mthfd2, Zan, Golph3, Pramel42, Cflar, Iglc3, Cfap251, H2-T23, Snrpe, Naa50, Lyrm4, Gm44133, Snrpg, Uchl5, Plk4, Pramel26, Bex1, Pramel59, Samtor, Zscan4f,
Pigf, Rasa4, Ttk, Akirin2, Nlrp4f, Trim13, Unc13d, Pdzph1, Gm5581, Alyreffm1, Prr23a4, Ift43, Dkc1, Mgst3, Cks1b, Sinhcaf, Suclg2, Chek1, Arhgap20, Pld1, Zfp260, Eif1ad15, Myl12a, Eif5, Trim75,
2810039B14Rik, Rps27l, Spopfm3, Pan3, Pttg1, Naa30, Comt, Unc13c, Nlrp4a, Tiam2, Trpm2, Obox2, Gm11225, Mapre1, Bmp5, Trpc4ap, Mpv17l, Zmynd8, Fmn2, Mthfs, Nif3l1, Alyreffm16, Rfc2, Ywhae, Gng3,
Pde5a, Sap18b, Tox3, Ggct, Zfp813-ps, Eri2, Zfp946, Wtap, Sumf2, Gyg1, Timeless, Macir, Trim61, Rac1, Gnpda2, Nexn, Zscan4d, Cbx1, St13, Pak2, Arhgef2, E330034G19Rik, Fbxw2, Zfp54, Eif1ad18,
Ptbp3, Tcl1b1, Rbx1, Psenen, Tank, Rrp15, Ndufab1, Zfp626, Mplkipl1, Nlrp14, Lin7c, Eif1ad10, D6Ertd527e, Msantd5f9, Csnk1a1, Pls1, Slbp, Eif4a2, mt-Co1, Dhdh, Brd7, Thoc7, Usp46, Arhgap12, Wsb1,
Cep89, Mrps33, Kbtbd8, Zfp706, Musk, Taf1d, Bbip1, Alyreffm13, AU022751, Eny2, Eif5a, Hmgn5, Gm29216, Magoh, Cnot6l, Pnma8c, Matr3, mt-Nd1, Cops2, Vapa, H3f3a, Eif1ad3, Tbc1d15

Down-regulated or lower (498):
Baz1a, Rnf4, Prickle1, Mysm1, Mt2, Gmps, Ugcg, Fam199x, Wapl, Timd2, Btg1, Nsrp1, Suz12, Xpo1, Nucleolin, Gm42669, Usp7, Papola, 9430038I01Rik, GM10721, Upf1, Brix1, Camsap2, Taok1, Acer3,
Bclaf1, Spry4, Efnb2, Eif6, Ppm1a, Foxo3, Tpd52l2, Decr2, Med10, Zfp280b, Mrpl34, Ptges3, D8Ertd738e, Zfp958, Supt4a, Polr1e, Rrn3, Fgf4, Crebbp, Gm6902, Zfp985, Plekha8, Rpl18a, Tpr, Mt1,
Hexd, Tob1, Larp4, Gid4, Ptp4a2, Cdc25c, GM10719, Tasor, Snx6, Zfp207, Bnip3l, Smarca2, Rpl13a, Psmb2, Manf, Atp5mc1, Brd4, Lztr1, Usp16, Srsf7, Esco1, Sp140l2, Atf7ip2, Usp29, Cdc5l,
Chsy1, Gm10052, Litaf, Ift20, Ptma, Nop56, Nol11, Smarca5, Tsc22d2, Sf3b6, Elp5, Rps11, Poldip3, Pdp2, Ell2, Tex30, Dhtkd1, Apc, Fam120a, Rnf6, Gabarapl2, Cenps, Gpx1, Srpk1, Gm6264,
Elp6, Swt1, R3hdm1, Trim43b, Ppia, Cd63, Rpf2, Cdk7, Cited1, Psmd14, Otud6b, Nub1, Med4, Jak2, Csde1, Eif1, Gm6176, Syne2, Rps19, Obox6, Mat2b, Top1, Psip1, Brca2, Atf2,
Tubb4b, Prr13, Atxn3, Znhit6, Mki67, Ncoa3, Nars1, Crnkl1, Impdh2, Camsap1, Top2a, Rbbp6, Zmpste24, Usp34, Cstf2t, Kmt2c, Slc34a2, Rpl41, Eif3a, Snrpa, Tor1b, Vmp1, Fkbp3, Hspa8, Bzw1,
Pramel24, Zfp600, Rsrc2, Smg7, Ube3a, Pum3, Gm21244, H2az1, Gm8935, Tlk2, Trim71, Tmed5, Brd8, Rbm27, Nsa2, Asf1b, Imp4, Tmem50b, Ddx39a, Anapc15, Phf20, Nme2, Hnrnpa2b1, Trim43c, Krit1,
Cfdp1, Mpc1, Zfp268, Prrc2c, Hsp90ab1, Arfgef1, Zfp988, Trim43a, Pkm, Tex15, GM10722, Casp8ap2, Lbr, Strn, Nopchap1, Hddc3, Zfp951, Stt3b, Tmem41b, Dynll2, Ltap1, Cenpe, Ppp1r12a, H3f3b, mt-Nd4,
Ctsb, Setx, Usp42, Gtf2a1, Slc31a1, Larp4b, Atrx, Ranbp2, Dnttip2, Pak5, Csrnp2, Cecr2, Prpf40a, Cenpf, Ccdc186, Metap2, Bod1l, Rpl3, Hspa5, Dppa5a, Calr, Gm2a, Clpx, Far1, Chchd2,
Ywhaq, Gatad2a, Psmd11, Zscan5b, Mier3, Gm17132, Usp17lb, Ints14, Rpl4, Pdcd10, Garre1, GM10718, Tmem72, Lamp2, Ybx1, Cggbp1, Zkscan1, Dip2b, Tmem184c, Sbno1, Mfap1a, Ubb-ps, Arid4b, Pak1ip1, Bmp15,
Stt3a, Psma6, mt-Nd5, Nckap1, Larp7, Zwint, Psmd7, Psma3, Zfp534, Azin1, Epn2, Ing1, GM11168, Rb1cc1, 4930453N24Rik, Dnajb9, Ccdc6, Znhit3, Ubb, Mat2a, Usp37, Slc71a2, Gm8797, Rpl36al, Lars2,
Usp9x, Eif4a3, Txndc9, Ttf1, Ebna1bp2, Timm17a, Sycp3, AC133103, Arl4a, Npl, mt-Cytb, Nop58, Psg16, Cphx1, Gm15459, Dcaf13, Taf3, Kctd3, Angel2, Utp11, Hdac1, Zfp57, Pdxk, Eif3j2, Ftl1,
Rpl9, Polr3k, Sec61a2, Fbxo11, Secisbp2l, Orc4, Ccar1, Ypel5, Spic, Gnb1, Gm11517, Rbm6, Canx, Dusp7, Tomm6, Cdc42se2, Rplp0, Rbm25, Golt1b, Psma4, Cdk2ap1, Emg1, Hnrnpc, Knl1, Nop10,
Atp6v0e, Rpl14, Pramel56, Ythdf2, Oaz1, Tcp1, Zfp987, Slc25a44, Fcf1, Mtf2, Tesc, Pcgf1, Crxos, Utp15, Gm15387, Pphln1, Zfp367, Prdx2, Slu7, Ak6, Ttyh2, Mdh2, AC168977, Ppip5k1, Setd2,
Sf3b1, Nolc1, Kif2a, Dync1li1, Cbx3, Tfrc, Epcam, Selenos, Mga, Arap2, Glul, RP24-351P7, Ctsl, Sumo2, Ralgps2, Hdlbp, Rpl19, Larp1b, Cip2a, Sat1, Frg1, Rif1, Hmgn2, Cdca8, Abcf1,
Nup98, Lrpap1, Gm12615, Ptp4a1, Cdc45, Zfp961, Trpm7, GM10801, Atad2, Prr14l, N4bp2l2, Npat, Gtpbp4, Cenpq, Kif20b, Gm5612, Eif4g2, Gcsh, Eif4e2, Tma16, Pdhb, Hsph1, Prpf38a, Ppp4r3a, Emc3,
Yipf4, Hnrnpf, Bcap31, Eif5b, Rbm8a2, Zfp936, Ctsc, Ddx52, Nol8, Haus3, Kdm3a, GM10800, Yme1l1, Ubl3, Snu13, Gdi2, Nip7, Sugt1, Ermp1, Zfp638, Plrg1, Scml2, Ubc, Cct8, Trp53inp1,
Polr2g, Eif1a, Prc1, Emc1, Khdc1b, Jpt1, Zc3hav1, Ttc1, Ammecr1l, Zfp984, Prlr, Dynll1, Set, Med1, Smu1, Zc3hc1, Gm5435, Tomm5, mt-Nd2, Mak16, Alppl2, Noct, Gja1, Eef1a1, Sh3rf1,
Pten, Ubn2, Insig1, Tpx2, Cul3, Tnfrsf22, Wwc2, Kif5b, Phlda2, Npc2, Ppat, GM21738, Tomm34, Nop16, Nasp, Rps25, Spdl1, Stmn1, Nras, Sfi1, GM10717, Rprd1a, Elob, D7Ertd443e, Atp13a3,
Esf1, Jazf1, Pabpn1, Gpbp1, Slc38a6, Mphosph8, Usp22, Kdm5d, Kcmf1, Mtus1, Map1lc3b, Gm21596, Osbpl8, Serf2, Rars1, Nhp2, Kpna2rt, Snap23, Gm12620, Efcab14, Haus6, Hspa2, Dnajc21
